Gene list: GSE172019_2_v_8_rnf2_human
Species: Homo sapiens
Database: Harmonizome dataset RummaGEO Gene Perturbation Signatures
Description: condw cell line hela rnf219 ko + wt actd vs condhela cell line hela parental actd (RummaGEO, )
Study: GSE172019
Link: https://rummageo.com/term-search?q=GSE172019
Set type: gene perturbation
Association: gene-gene perturbation associations by differential expression of genes across RNA-seq samples from NCBI GEO
Measurement: gene expression by RNA-seq

Increased expression (345):
MAGEB2, SCYL2, PMM2, BTG3, EPB41L3, GART, OOEP, FGD3, CYP3A5, WDR54, ADGRL4, GPR87, LRRC3, SCD, PCDH10, ADGRL1, H2BC26, GNPTG, CFAP298, S100A4, SHMT2, PTPRR, HSPA8, H2AC11, ARFGEF3,
ANKS3, ARRDC4, PABIR2, SLX9, CNTN1, GSPT1, PPL, ACTL8, TELO2, TUSC3, MLKL, SOD1, NCS1, CCAR1, ZNF462, NEUROD1, PTGER4, SCIN, LTN1, ICOSLG, PRRG3, TTC3, HMGN5, CBR1, SREK1,
PWP2, IL18R1, CPZ, AGR2, NHERF2, SFXN5, PLCXD1, DYRK4, GLB1L2, GCA, UNC5B, C8orf33, PLEKHA4, ZNF761, PLS1, ENO3, PTK6, DCN, FGF7, PRAME, TMEM50B, RASGEF1A, DIO2, FBXL6, GBP1,
RHOU, CDH12, RASL10B, SELENOI, LUC7L3, KLK2, NDUFB10, EPHA3, VAT1L, CATSPER1, BCHE, CXorf38, METRN, C12orf57, GAGE12H, REXO2, H3C7, MID2, DGKA, ABCC2, POTEF, PTPRU, DPP7, COL6A1, WDR90,
CPT1B, NTS, ADAMTS1, H4C15, FKBP4, HMGN1, ALDOC, PDE1C, CAPN15, UAP1L1, H2AC4, PCNT, GAGE2A, SLC37A1, TMEM33, QPRT, U2AF1, PNN, RNF182, ELOVL6, CFI, RNASEL, FGF13, PTRH1, SETD7,
SSX2, H2BC13, TWNK, SPINK6, TRAP1, PAXBP1, SUMO2, COL5A2, IGSF10, CIB2, USP21, KCNH5, ANO2, HNRNPAB, KREMEN2, CAMKK1, PRKCB, HMGCR, USP7, TRMT10A, MSRB1, UBE2G2, CRABP2, LRRC8E, ALDH1A2,
POLR3G, HEY1, RPS6KA4, ATP5PO, CHGA, TCIRG1, PSCA, DGAT1, MRM1, MORC3, LIF, HORMAD1, SPATC1L, POTEE, SPHK1, CFAP410, CHN1, SLC38A5, GABRA1, SQLE, SLC25A19, MSLN, RHOT2, BSCL2, NOP16,
SLCO4A1, PFKL, TNFRSF12A, CSTB, PRXL2B, IMP4, DNAJC5, RSKR, NRIP1, PPY, ZNF676, TLR4, MCRIP2, HAGHL, SNRNP48, PCDH11X, URB1, TMPRSS15, H2BC4, LTBP1, ALX1, MT1X, ACADVL, F2RL1, GATD3,
MIS18A, RPUSD1, SIM2, SPON2, FBXO45, NCCRP1, IL33R, TPST2, MED12L, LMTK1, LUM, NOP2, PLD6, SLCO1B3, GLDC, ST3GAL1, DNAJA3, ASDURF, SLC1A5, ASNS, CHST7, LMF1, GYG2, RPS2, GPATCH4,
CES1, ATP5PF, CYB5D1, PIM2, AUP1, THOC6, RAB3C, TSPAN1, HSPA13, REXO4, ALG1, MAPK8IP1, HLCS, ANKRD36, PTGS1, RWDD2B, PDPK1, SUCNR1, TBC1D24, H2AC21, TMEM147, LMBR1, COL3A1, SLITRK4, SLC16A3,
JPT2, GPAT3, GPM6B, ACTR6, SLC19A1, CT45A10, AMDHD2, PSMG1, ASPH, CXADR, FAM133A, PLAUR, ZNF808, AXL, MT2A, LRRC8B, GUSB, RETSAT, LRRIQ1, HAPLN3, AIG1, PTN, PHKA1, STARD4, BLTP3B,
ADM, RUNX1, ABCB1, RSL1D1, LONP1, MID1IP1, GLYCTK, GAGE13, ANXA1, NAPRT, SMARCA1, HBEGF, PI15, TUBA1C, MMP12, LOC102724560, HMGCS1, FKBP10, OLFM1, HGH1, PRSS21, NDUFV3, NGEF, MRPS34, EGFL7,
EEF2KMT, PTDSS1, SLC5A3, ZNF587B, TTC27, BACE2, H2AC12, ZNF595, HSP90B1, ZNF98, RGPD6, XAGE2, NTN3, TMTC2, NEUROD2, RGS2, STUB1, MAGEA11, RDH10, DENND11, TDRKH, PDK3, GALNT10, ANKS1B, CFAP36,
NKTR, BAD, KLHL4, E4F1, AP1S3, CSDC2, CXCL14, FRMD3, MRPL39, POU5F1B, TFAP4, PPDPFL, MCM3AP, LMNB2, H2AC7, NOP56, ACSL1, MTDH, SETD4, RRP1B

Decreased expression (602):
ABCD3, VPS13C, FOXN4, TNFRSF8, CNRIP1, SPC24, SLC2A1, ZNF367, VSIR, VDAC2, TESC, CADM1, UHMK1, PLCB1, FGFR2, IFT25, FZR1, BRDT, FBXO21, MISP, EFEMP1, STAT4, DMD, GDF15, SPIRE2,
CDC27, BMERB1, PDE8B, TRABD2B, CFAP69, SORBS1, FBXO2, KYAT3, SLC16A4, DENND1B, FZD6, IGF1R, CSRP2, LMO4, CEMIP2, FBN1, SH3PXD2A, TAGLN2, NDFIP2, SLC35F3, CYP19A1, LPL, SH3TC2, SLC26A9, CCN2,
CYB5B, ATXN10, STK26, SEC22B, VWA5A, FARP1, ODAD2, ACSF2, BMAL1, NTN4, DOCK5, NDC80, GNG12, TBC1D16, CXCL16, NUAK1, PEAK1, TRAPPC11, LRG1, GLDN, CPA4, PDK4, CLSTN1, CALD1, GSN,
ITGA2, RYR2, IL18, ZDHHC7, RABGAP1L, CRB1, TOP2A, KRT17, ABCA4, ANTXR1, FGF21, SULF1, PATJ, FJX1, SVOPL, ASZ1, TLL1, MIB1, ANO3, USP11, GLRX, SENP7, TNFSF4, CASP1, LRRC40,
GTF2IRD2B, C4BPA, ARHGEF12, KRT7, RASSF9, KRT86, MIA3, PDE4D, PTPN14, PALM2AKAP2, KIF14, OLAH, FAM13A, OGFRL1, NINL, LNPEP, TENM3, LRP11, GPR161, FYN, COL12A1, HEG1, ZNF883, LOX, ITGB5,
NEK7, SECTM1, POLR2A, HSD17B14, CSRP1, JUP, HDAC9, VIT, KCNT2, CHD3, BNC2, SDR16C5, FSTL3, MAMDC2, SPTBN1, SERTAD4, GSTM3, OTULINL, CCDC18, LPP, PLAG1, TMTC1, PRMT7, LIMA1, SLC16A9,
DSC3, OLR1, RAB3GAP2, FAM50B, PLSCR4, GSTM4, HPS5, CRYGN, PCNX1, GLP2R, HECA, SKAP2, COL4A6, PRKD3, PDE4B, KIF23, TMEM139, KRCC1, ANLN, OBI1, HOMER3, RAB40A, FOLR3, CLMN, SCARA3,
TLN1, ZNF641, MEOX1, USP32, F11R, ATP9A, SVEP1, ETV5, MARCO, TK2, ABCA8, MEIS3, ITPR1, SOX6, SPNS3, SLFN5, DOCK4, CRTC3, CHPF2, KLHL24, DNAJC22, JAK1, IFITM10, WFDC1, ZNF33B,
DARS2, PALMD, APBB1IP, CACNG6, GALNT1, SEMA5A, TSPAN31, SLC22A2, IQGAP1, MINDY2, P2RX3, MYO1B, STAT1, NUP160, GALNT2, SH3RF3, SDC2, RNF224, ROCK2, CYP1B1, KIFAP3, LRRC7, RIMS1, EXTL2, PDE4DIP,
SNRPA1, SCCPDH, DTX2, MFAP5, DDX17, MARCKS, ZFYVE9, FHDC1, PHF10, PHLDB2, STOM, PBXIP1, FAM171A2, C1R, SERPINI1, ARHGAP32, TINAGL1, SLC37A3, GSTT2B, PRKCH, EPSTI1, CCN3, IDH1, SYDE2, ADGRG6,
NIPAL3, CDKN1C, MMRN2, SHISAL1, CBX5, HRCT1, LRRC8D, PRR5L, KRABD2, SLC48A1, DPYSL2, CEP55, CRISPLD2, ATP8B2, ABCC3, SYNE3, MCCC1, NBR1, DZIP3, PECAM1, SACK1A, SGPL1, MCM3, USP33, ADGRD1,
PGM2L1, RERE, C1orf198, MTARC1, EDNRB, TRIM16, SERPINE2, SV2B, SLC38A10, TASOR, LHFPL6, C1orf21, L3MBTL3, DOCK8, MYO1A, SRGAP2C, CLU, CYB561A3, IGFBP7, GABPB2, SERPINH1, MTPN, PTPRQ, SLC2A3, PLAC8,
VLDLR, HNRNPA0, PPFIBP2, SASS6, BCO2, ARHGEF28, P4HA3, CDK6, IL34, TCEANC, SPDL1, CDC42BPA, FAM167A, ELOVL3, RXFP1, TLCD4, POLR2M, SLC39A10, TNNI3, ADAMTS3, IFT70A, MFF, MAN1A2, CD109, LAMA1,
KIRREL1, PPFIBP1, PHF20, GSDME, KCNK1, RAI14, LAMB1, ERMP1, GALNT5, CYTH3, GALNTL6, COL4A4, STK31, MYO1E, DST, SEPTIN11, UGP2, MVP, PPP1R12A, MAPK4, CYP24A1, THBS4, SYNM, KLF17, SERPINB5,
UBE2H, PTGFRN, APLF, GDA, GPSM2, ARHGAP29, ALDH3A1, CTNND1, HSD3B7, PIEZO2, DRAM1, OLFML2A, SYNE1, COL4A3, PLEKHA6, SLC39A6, COPA, SYCP2, SH3BGRL2, NXN, KAT2B, PHACTR2, RAPH1, HSPA2, ZBED11,
OPN3, TPM1, RHOBTB2, BFSP1, ATP6V0A4, TJP2, SLC2A6, TANGO6, LINGO3, TGFBR1, HOGA1, TOGARAM2, THSD4, PIKFYVE, PGBD5, EFR3B, RETREG1, FOXL1, SUSD2, IL20RB, BACE1, PNKD, MOCOS, MYOCD, DAPP1,
TMEM37, IGSF3, RTKN2, TACC2, NRP1, TSKS, ALPG, USP43, NNMT, RNF150, ARHGAP35, AK4, CFH, PXYLP1, PCSK1, PDE9A, B4GAT1, CD24, ITGB8, PDE1A, CRACDL, MMP15, PXDN, TMEM178B, ZMAT3,
ALPK2, NT5E, MMP28, TUBB6, RBMS1, PDGFRB, SNX18, PRG2, SERPINE1, TDO2, EDIL3, DOCK11, SASH1, CELSR1, TRIML2, LIMCH1, COL8A1, AFAP1, SNX2, PCDH17, ANGPTL2, MYO5B, TNFAIP1, NECTIN2, GPX1,
COL16A1, GLMN, COL15A1, DYNC2H1, IVNS1ABP, ERCC6, SLC27A2, PARP10, KIAA0040, MAP3K8, COL5A1, IRAK1BP1, NDRG1, PAPPA, SPTAN1, MYOF, TAOK3, TGFBI, FABP3, RCN3, WDR26, ASPM, C1QTNF1, LRRC42, DIDO1,
NQO1, RHOBTB3, KLHL5, DSG2, SESN3, YPEL3, CENPF, AGTPBP1, FHL2, ABCC4, STEAP4, MANBA, SLC41A3, TLCD2, UTRN, TSPAN12, BICC1, DEGS1, ARHGEF37, MOXD1, DCAF6, NRAS, HBP1, INSR, HPSE,
PITPNC1, NEURL1B, CLIP4, ITGA1, PGAP1, CAVIN2, GPNMB, ICAM1, PLGRKT, SLC26A2, TLE6, THBS1, SLFN12, HEATR5A, KIF2C, GJA5, LGSN, SYNC, ALDH1A3, RASSF8, PROC, LACTB2, ANKRD2, CYBRD1, ARPC5,
REEP1, MACF1, PCOLCE, PCDH7, DMXL2, SAMD12, RORA, DEPDC1, FMR1, VTN, ACP6, BUB1, APOL1, MAN1A1, SNCA, TP53, DHTKD1, MRAS, TGM1, WNT5A, AHRR, CPT1C, EXOC7, HTRA1, ASIC1,
DAB2, ING4, ALPP, ALDH3B1, TES, NUDT7, ADCY7, P4HA2, FRY, RTCA, RFX5, AP4E1, RIMKLB, MICAL2, GUCY1A2, OLFML1, SH3BP4, RBMS3, RERG, USH1C, IL6ST, FBLIM1, BCAM, LAMA4, LRIG1,
A2M, RIGI, MAP3K15, CD83, RNF213, PCDH1, GLCE, CDK14, ZNF831, CREBL2, ATP7A, ZPLD1, PAPSS2, C1D, MCAM, CAMK2N1, MGAT4A, MYH15, C1S, TP53BP1, EPB41L5, MUC13, AHNAK2, IGF2BP3, LPGAT1,
EGFR, FAAH2
